Organism: Homo sapiens
Source: Harmonizome dataset CM4AI KOLF21J CRISPRi Gene Perturbation Atlas
Set type: gene perturbation
Association: gene-gene perturbation associations by differential expression of gene A following perturbation of gene B
Measurement: gene expression by RNA-seq

Increased expression (252):
CPHXL2, COL6A3, CNNM1, IFFO2, TCL1B, PLD6, ZNF354B, GRK5, TRPV4, LTB4R, OR3A2, TRPC5, SLC16A6, ZBTB45, KDM6B, PGGHG, UPK3BL1, KLF11, RNF6, ANKRD45, TPCN2, PTPRE, PLPPR2, ACVR1C, TNK1,
CHRNE, CACNA1F, SYBU, PSTK, FETUB, ENPP4, DGAT2L6, CD7, GRHL3, TRIM17, POPDC1, MAPRE3, CILP2, C1orf53, TMEM26, CD300A, KREMEN1, YY2, NUDT18, LRRC66, SLC43A2, TMEFF2, PRDM15, NPTX2, TMC8,
SP8, BRPF1, SUSD6, PCGF1, ZNF883, SIRT6, FLI1, FBXO6, C19orf38, VAMP1, MKX, CACNB3, LEFTY2, SERPINF1, ETV7, IL6ST-DT, FAM241A, BORCS6, PLPP6, SLC7A14, ZNF76, SAPCD2, OPRM1, GPX2, CATSPER3,
MGAT4A, ZNF221, ARSL, TRMO, IFT70A, C8orf90, CIMAP1B, DYNLT5, MARCHF11, ITPRID1, RNF227, NTMT2, TENT5C, LRRC51, DRC8, RHCE, PAN2, KCNAB3, S1PR2, GGACT, IFNLR1, LYSMD1, TNFRSF1B, SERTAD4, SERTAD1,
PCDHGA10, MICAL2, SRF, BHLHA9, MC1R, FOXN4, NEURL4, TRIM38, REP15, HTR3E, COX8C, GPR137, NPIPB11, RNF103, EXOC3L2, SPARCL1, LURAP1, TNFSF4, CNBD1, ARR3, EVA1A, TIGD6, NODAL, JAKMIP3, POLR3F,
CNTNAP1, TCIRG1, C16orf78, HUS1B, HSD17B6, GRK7, LYG1, GSTT2B, GNG3, NCR3LG1, CCDC7, GP1BA, PCDHGB7, CCDC152, LRRC45, GNMT, CALCRL, RFX8, CERKL, TRIM54, EMP1, EFCAB12, RAPGEF3, DDI1, TBKBP1,
ADRA2B, CCDC175, UPK1B, TMEM200B, CFP, CFD, TRHR, KCTD19, SCN1B, PRTN3, MCCD1, ZNF420, RASGRP3, OR2F1, NRIP2, DENND1C, PLCL1, SLC4A3, ARL9, PDCD1LG2, TP63, ITGA4, HSF5, NKD1, AMACR,
PPP1R3D, SLC10A3, PADI3, ATP6V0D2, IL17D, TK2, KCNH6, REEP4, WNT9A, PRCD, NLRP7, ST8SIA5, TPH1, TMEM220, NPR2, RBP2, EYA2, RDH16, AMPD2, C5orf47, TOMM40L, ACRV1, NPAS1, PAQR4, CHRM5,
ARMCX6, PRSS50, FSTL3, IER5L, JPH2, ZNF214, CD80, KCNJ12, HPS4, MID1IP1, TIPE3, NXT2, RING1, GLI1, FAAP24, CDK3, PRTG, SNU13, RTEL1, CBX7, MAP3K4, DUSP1, CNPPD1, NABP2, DAP3,
ELOC, C5orf34, DISC1, SETD2, TM2D2, CDS1, FUNDC2, TAF12, RPP38, EXOC5, B3GALT5, DDX52, SCO2, GNPAT, BRPF3, SIX5, TAC3, CHAC1, ANXA3, CPOX, BIN1, UTP25, LYRM1, ARHGAP42, ACOT9,
SH3KBP1, LNPEP

Decreased expression (122):
- HDDC3 (HD domain containing 3)
- DNASE2 (deoxyribonuclease 2, lysosomal)
- ASPN (asporin)
- CDK18 (cyclin dependent kinase 18)
- TRABD (TraB domain containing)
- RBM18 (RNA binding motif protein 18)
- ENPP5 (ectonucleotide pyrophosphatase/phosphodiesterase family member 5)
- VEGFA (vascular endothelial growth factor A)
- FOXB1 (forkhead box B1)
- ETNK2 (ethanolamine kinase 2)
- TXNL4B (thioredoxin like 4B)
- LDLRAD4 (low density lipoprotein receptor class A domain containing 4)
- METTL25 (methyltransferase like 25)
- AGFG2 (ArfGAP with FG repeats 2)
- CFAP57 (cilia and flagella associated protein 57)
- CMTR2 (cap methyltransferase 2)
- ZNF394 (zinc finger protein 394)
- SNX11 (sorting nexin 11)
- TET2 (tet methylcytosine dioxygenase 2)
- TTC5 (tetratricopeptide repeat domain 5)
- RASSF2 (Ras association domain family member 2)
- ZNF879 (zinc finger protein 879)
- RACGAP1 (Rac GTPase activating protein 1)
- CANT1 (calcium activated nucleotidase 1)
- PER1 (period circadian regulator 1)
- TMEM74 (transmembrane protein 74)
- TMEM250 (transmembrane protein 250)
- MINDY1 (MINDY lysine 48 deubiquitinase 1)
- PHF14 (PHD finger protein 14)
- POFUT4 (protein O-fucosyltransferase 4)
- ZNF226 (zinc finger protein 226)
- SH2D2A (SH2 domain containing 2A)
- ATP4A (ATPase H+/K+ transporting subunit alpha)
- RABEP2 (rabaptin, RAB GTPase binding effector protein 2)
- PXDNL (peroxidasin like)
- HYI (hydroxypyruvate isomerase (putative))
- SMAP2 (small ArfGAP2)
- ZDHHC1 (zDHHC palmitoyltransferase 1)
- NOD1 (nucleotide binding oligomerization domain containing 1)
- PPP1R1B (protein phosphatase 1 regulatory inhibitor subunit 1B)
- LIPT2 (lipoyl(octanoyl) transferase 2)
- SLC3A1 (solute carrier family 3 member 1)
- RMP24 (ribonuclease MRP subunit p24)
- MAGEH1 (MAGE family member H1)
- NRM (nurim)
- RARA (retinoic acid receptor alpha)
- OTUB2 (OTU deubiquitinase, ubiquitin aldehyde binding 2)
- SCN11A (sodium voltage-gated channel alpha subunit 11)
- SHISA4 (shisa family member 4)
- MTCP1 (mature T cell proliferation 1)
- EGR1 (early growth response 1)
- SPRED3 (sprouty related EVH1 domain containing 3)
- UBALD2 (UBA like domain containing 2)
- AQP11 (aquaporin 11)
- RHBDD2 (rhomboid domain containing 2)
- CKMT2 (creatine kinase, mitochondrial 2)
- PLA2G3 (phospholipase A2 group III)
- ABLIM2 (actin binding LIM protein family member 2)
- ZNF416 (zinc finger protein 416)
- SPRYD7 (SPRY domain containing 7)
- ZCCHC24 (zinc finger CCHC-type containing 24)
- ZNF709 (zinc finger protein 709)
- PIANP (PILR alpha associated neural protein)
- C21orf58 (chromosome 21 open reading frame 58)
- JMJD6 (jumonji domain containing 6, arginine demethylase and lysine hydroxylase)
- OMG (oligodendrocyte myelin glycoprotein)
- OMA1 (OMA1 zinc metallopeptidase)
- UNC93B1 (unc-93B1 regulator of TLR signaling)
- PRMT9 (protein arginine methyltransferase 9)
- WASHC2A (WASH complex subunit 2A)
- RIOK3 (RIO kinase 3)
- BTN2A1 (butyrophilin subfamily 2 member A1)
- NEDD9 (neural precursor cell expressed, developmentally down-regulated 9)
- KCNQ1 (potassium voltage-gated channel subfamily Q member 1)
- ARHGAP1 (Rho GTPase activating protein 1)
- ZC3H4 (zinc finger CCCH-type containing 4)
- NUP153 (nucleoporin 153)
- DUSP5 (dual specificity phosphatase 5)
- LYSMD4 (LysM domain containing 4)
- RCBTB2 (RCC1 and BTB domain containing protein 2)
- ZFP30 (ZFP30 zinc finger protein)
- ZNF506 (zinc finger protein 506)
- ZDHHC19 (zDHHC palmitoyltransferase 19)
- TPK1 (thiamin pyrophosphokinase 1)
- IL1RAP (interleukin 1 receptor accessory protein)
- ARL2BP (ARF like GTPase 2 binding protein)
- CFAP251 (cilia and flagella associated protein 251)
- ZNF32 (zinc finger protein 32)
- AAR2 (AAR2 splicing factor)
- SMCR8 (SMCR8-C9orf72 complex subunit)
- RIC8A (RIC8 guanine nucleotide exchange factor A)
- TAFAZZIN (tafazzin, phospholipid-lysophospholipid transacylase)
- NOTCH2NLC (notch 2 N-terminal like C)
- UBE3B (ubiquitin protein ligase E3B)
- EIF4ENIF1 (eukaryotic translation initiation factor 4E nuclear import factor 1)
- UQCR11 (ubiquinol-cytochrome c reductase, complex III subunit XI)
- OGDH (oxoglutarate dehydrogenase)
- ZNF160 (zinc finger protein 160)
- NOPCHAP1 (NOP protein chaperone 1)
- NLN (neurolysin)
- MIER2 (MIER family member 2)
- CBR1 (carbonyl reductase 1)
- GPR137C (G protein-coupled receptor 137C)
- GLS (glutaminase)
- URGCP (upregulator of cell proliferation)
- GINS4 (GINS complex subunit 4)
- AK7 (adenylate kinase 7)
- FRMD6 (FERM domain containing 6)
- CTSD (cathepsin D)
- XRCC5 (X-ray repair cross complementing 5)
- HSPH1 (heat shock protein family H (Hsp110) member 1)
- METTL21A (methyltransferase 21A, HSPA lysine)
- CTBP2 (C-terminal binding protein 2)
- HIRIP3 (HIRA interacting protein 3)
- POLD4 (DNA polymerase delta 4, accessory subunit)
- SLC44A2 (solute carrier family 44 member 2 (CTL2 blood group))
- MFN2 (mitofusin 2)
- PQBP1 (polyglutamine binding protein 1)
- ZFHX4 (zinc finger homeobox 4)
- ZNF75A (zinc finger protein 75A)
- MTFMT (mitochondrial methionyl-tRNA formyltransferase)
- CNOT4 (CCR4-NOT transcription complex subunit 4)

Gene set: PDCD5
programmed cell death 5. This gene encodes a protein that is upregulated during apoptosis where it translocates rapidly from the cytoplasm to the nucleus. The encoded protein may be an important regulator of K(lysine) acetyltransferase 5 (a protein involved in transcription, DNA damage response and cell cycle control) by inhibiting its proteasome-dependent degradation. Pseudogenes have been identified on chromosomes 5 and 12 [provided by RefSeq, Dec 2010] (NCBI Entrez Gene Database, 9141)
